Perturbed factor: SOX11 (DataSet_03_239)
Species: Homo sapiens
Database: KnockTF
Method: differential expression after knockdown or knockout of a transcription factor or cofactor; direction is not given

Most changed genes, in the source's order (499):
SNORD115-41, SOX11, TMSB15A, MIR10B, MYO1B, SNORD115-25, LGALS9, OR13C2, YPEL1, BDH2, SNORD115-15, CD24, OR5K1, PSG3, OR2M2, FGD6, TUBA1A, PKD1L1-AS1, DDAH2, AADACL2, MIR376C, RNF122, LIPK, MIR1-2, RNASE11,
B3GNT5, DBN1, CYP4Z2P, ZC4H2, TRPV6, SNORD115-8, OR6C76, HP, LGALS9C, TPTE, MIR516B1, SETMAR, MIPOL1, TEAD2, NNAT, TIAM1, LGALS13, FNBP1L, OR13D1, CILK1, MIR135A2, VN1R4, TMSB15B, SPIN2A, SAA2,
SESTD1, ZNF443, KRT81, CTXN1, NDST4, SNORD115-3, OPRPN, TAS2R9, ZNF610, ADSS2, SNORD115-33, IFNA10, FKBP7, CCDC158, OR51A4, DLG3, ZNF713, OR5T3, LYZ, NIPSNAP1, FZD3, OR2T29, NCS1, CASP6, SNORD115-31,
HMGB3, ZCCHC18, ZNF847P, OR2T4, SLC8A3, ZNF670, PKIA, TFDP2, CRACD, ZSCAN16, ZSCAN2, MMP8, QSOX1, AS3MT, ATP6V0D2, OR2A12, F2R, PRAMEF2, GSTA4, JUP, OR2T1, AUTS2, MDK, EDNRA, SLCO5A1,
MEGF9, CACHD1, ZNF260, KIF3C, SPANXN1, RHOBTB3, IGSF6, GPR34, PTPN22, RGS18, FAM167A-AS1, HMGCLL1, DENND10, TAX1BP3, IDH2, SULT1E1, CFAP69, CLDN6, RPTN, SPINK9, ZNF502, CBX2, PCDHB8, GAPT, MLLT11,
CNOT6, MAGEL2, SNORD115-14, NFIB, TAS2R31, OR51G1, SANBR, ACP5, KRTAP4-5, TAS2R4, TAS2R20, OR5AN1, KRT35, SPIN1, RAD9B, LRTOMT, UBE2U, MIR29B1, MSTN, ZNF618, CA5A, PCDHB3, ZNF682, OR4C16, REDIC1,
CRIPTO, MIR216A, ARHGAP42, CFAP126, RAB40AL, ADGRB3, C2orf15, ZNF738, NETO2, ANGPTL5, SLC22A24, C14orf39, SNORD113-4, SNORD64, DEFB110, TRPV2, DPP4, SNORD114-6, BCL6, NARF, ZNF737, KDM5B, SPINK6, TAS2R16, CREB3L4,
KRTAP15-1, ATAT1, TTTY12, SNORD116-25, SNORD115-44, ANXA1, SNTN, NAV1, TPTE2, LINC02693, GTF2IRD1, PIK3R3, FABP4, LRRN1, FKBP6, IP6K2, OR1D2, MIR429, C12orf56, TAS2R43, SNORD7, ZNF578, KRTAP19-6, SNORD116-12, OR6C70,
UBD, LYZL1, MIR98, CD68, ASAP2, ZNF711, VCAN, KLRF1, SNORD103A, HOMER3, ZNF766, PLSCR3, SERTAD3, ADH1C, OR52B4, DPT, CLDN8, LRRC19, ZNF566, FRG2C, SERPINI1, ZNF184, GALP, THY1, RAB4A,
OR4F4, MYD88, SPRR2D, GJC1, CCDC68, SNORD115-35, FIBIN, DCAF8L2, ZFP36, SLC39A2, CCDC77, MIR194-1, CLEC7A, PXT1, KRTAP10-5, PGM2L1, CETN2, PTGER2, AADAT, ADAMTSL3, L3MBTL3, TAS2R13, FGF9, EFNA4, BBOX1,
RHO, IL22, C1orf105, ZNF253, GPRASP3, TDH, EVC2, STEAP1, UGT2B4, FAM133A, SPINK7, ZNF254, TIA1, EFCAB5, CSNK1E, TSPAN8, MIR222, HTN3, CSRP2, MOXD1, OR6C2, RHOBTB1, MIR24-1, ODF2L, KLF12,
OR11G2, MPPED2, SUCNR1, ZSWIM2, OR12D2, ZBED3, ZNF71, CLVS2, ZNF286A, PTPMT1, CCNG2, TSPAN6, MIR124-3, WDR49, IQCF1, PGM1, GHR, TMCO2, NKAIN2, TET1, AMOTL1, TM4SF20, AP4M1, C14orf132, PMCHL1,
SNORD61, FXYD5, ZNF3, STAT4, JAG1, RFX4, APOC2, ANKRD50, INTS1, LYZL2, OR5D18, ZNF84, MEIOC, CP, GALNT13, PCGF3, MACROH2A2, FCGR2A, HBEGF, DPPA3, TSPAN5, ARNT2, APOF, CALCRL, RAI14,
SP7, OR5AR1, LILRA4, CXCR4, SAMD15, PLSCR4, OR8K1, PDE5A, PTX3, BTC, CLDN16, TAS2R8, SLC2A2, GALNT5, ZNF345, RBM44, ENPP5, DPPA5, SNORD116-2, EFHC2, DNMT3A, F13B, KLHL3, MAP1B, RANBP17,
SNORA36A, KLHL24, C5orf46, TAS2R50, POM121L2, MIR186, TAS2R14, OR9Q1, CYTH2, ANGPTL7, HSD11B2, ANKRD30B, RFESD, STX11, PECAM1, FILIP1L, ZNF705A, AOAH, KRTAP19-4, FAM171A1, PHC2, VTRNA1-1, CCDC83, PLEKHG7, OPCML,
MIR181B2, HES6, OR4C3, LRRC34, OR52H1, CFHR1, MEX3D, TAS2R41, CFHR2, OR8A1, CBX1, OR7A10, FAM89B, OR13C9, ENAH, PRTG, TM2D2, RASSF9, ANKRD30BP2, SMCP, OR51B2, ZNF486, EVI2A, FABP3, LINC02877,
PLEKHA8, REG1CP, DEFB133, IQCB1, ASPHD1, MICAL2, RPL21P44, KDM1A, NHLRC4, KAAG1, HYAL2, DTYMK, PIH1D2, DLG2, LOC442132, MYB, GPRC5A, IL27RA, OR5T2, TES, TNFSF18, SNORA16B, ZNF528, ARHGEF18, FSCN3,
CACNB3, VCY, FOXH1, RND1, GNB5, TEKT1, BZW2, CST1, CTNNA1, ARHGEF38, NAA11, ZNF627, CXXC1P1, SULT1A2, TNP1, FLJ37201, MIR199A1, SNORD116-29, FAM171A2, PLCG1, OR4M2, SPRR2B, SNORD116-22, OR7A5, GBA1,
SLC30A1, KCNAB2, CCDC112, MFGE8, GJA9, PGBD1, NEK7, TPRX1, SYT11, ZNF32, OR10A6, CARHSP1, OR52N4, LOC440173, AKR1D1, NAAA, TTTY11, ZNF195, ACMSD, MAGEB18, LRRIQ1, SYCP3, SEMA4C, ATG10, GRIA2,
RTKN2, MIR93, GLOD5, SLC37A2, UQCRC1, UGT2B10, TMEM132E-DT, CGA, MS4A2, CXCL10, TAS2R42, PAGE2, CNOT8, SNORD115-37, OR4N4, JPT1, ADD2, DNAJC28, ADGRA3, TAF7L, DOCK6, FMO1, MEX3B, CERK
